Set: CRCGN017_MCF10A.TP53.M_24H:O10
Species: Homo sapiens
Database: Harmonizome dataset Carcinogenome Chemical Perturbation Carcinogenicity Signatures
Description: 5-methylchrysene 97.88 um perturbation at 24 h in MCF10A.TP53.M (Carcinogenome)
Set type: small molecule perturbation
Association: gene-small molecule perturbation associations by differential expression of gene following small molecule perturbation
Measurement: gene expression by L1000 assay

Increased expression (10):
- USP7 (ubiquitin specific peptidase 7)
- BTK (Bruton tyrosine kinase)
- MAST2 (microtubule associated serine/threonine kinase 2)
- WIF1 (Wnt inhibitory factor 1)
- METTL22 (methyltransferase 22, Kin17 lysine)
- PLA2G4A (phospholipase A2 group IVA)
- TRIM39-RPP21 (TRIM39-RPP21 readthrough)
- VSIG4 (V-set and immunoglobulin domain containing 4)
- TMEM186 (transmembrane protein 186)
- UGDH (UDP-glucose 6-dehydrogenase)

Decreased expression (14):
HAT1 DERA SLC25A46 VDAC1 HSPA8 DNTTIP2 TNIP1 MSN DYNLT3 PFKP IGFBP7 FLT3 KDM3A FER
